Gene set: GSE239844 7 V 10 CRIZOTINIB HUMAN
Species: Homo sapiens
Database: Enrichr library RummaGEO DrugPerturbations 2025
Study: GSE239844
Set type: genes differentially expressed after treatment with a drug or compound
Resource: https://rummageo.com/

Up-regulated or higher (1548):
PIERCE1, RHOT2, ABCG1, FBXO3, RABGAP1, ST6GALNAC1, MRS2, FAM8A1, FAM32A, ARHGEF7, CPSF1, API5, MX2, ST6GAL1, CLEC1B, GAA, MROH1, KRT13, PLEKHA7, OXA1L, TUBGCP6, FAM117B, UNC93B1, SPINK1, TXNL1,
ZNG1A, NOA1, EPHB3, SERHL2, SLC9A3, TMEM176A, FASN, HABP2, KRABD5, RTL10, H2AC6, WWC3, GSTM1, C1orf198, TRIM5, PITX2, PPP1R11, DPAGT1, PKD1L2, STRIP1, TWSG1, CCER2, ZNF266, MARCHF2, ZNF629,
BRD9, CCDC170, SARS1, ZNF875, HSPB3, MRFAP1L1, PPCS, ZNF707, ABHD13, NSMCE1, PTGR2, RPE65, ALG11, SPTB, SLC25A42, CDAN1, AKR1A1, SRGAP2, DMRTA1, C5orf22, S1PR2, TEAD3, LIPH, AHCY, GANAB,
ARPIN-AP3S2, RAB11FIP4, H2BC4, MAML3, PDK2, VPS8, MSLN, ZNF829, GLI4, ATP9A, ADCK5, GTF2H2C_2, KCNB2, RBMXL1, TRAF7, ADCY8, USP44, SLC9D1, HINFP, MAN2C1, SULT1C4, ZNF618, SIDT1, CPNE1, MMP28,
DDOST, SIRAL2, SSBP3, MINAR1, DHRSX, CFI, CREB3L4, CTTNBP2NL, AP2A2, TYW1B, CITED4, NAA16, VPS26C, PTPRU, KCTD20, BPHL, ZNF512, RAP1GAP, UBAC2, FAHD2B, SLC30A9, ZNF285, COMMD5, ZNF223, TRAP1,
SAXO4, SH3RF3, MED29, ZNF610, EIF4E3, DGAT1, PACSIN2, NUTM2E, HOXD4, MPZL2, TSC2, ERCC2, TMEM179B, UQCRC2, BTC, ARFIP1, EPB41L1, ZBTB25, N4BP1, LRRC47, TLR1, ZNF689, EIF4A2, ATG9B, GRAMD4,
RNF139, H4C15, ELMO3, GPALPP1, POLR2M, PATZ1, RFNG, TSPAN1, IL20, PAIP1, MARCKSL1, ZSCAN2, ABCD4, LYPLA2, RERE, UBE4A, ZNF420, RPRM, CILP, DHRS7, ATP10B, UVRAG, GEMIN8, XKR5, USF2,
CAMK2D, ARHGAP35, FAM234A, NUMA1, ICAM2, FOXRED1, MTHFR, COA3, OPLAH, AGO2, ZNF358, COASY, DOK5, ADGRE2, TMEM38A, UBXN2B, RASL11B, SLC24A5, FNBP1L, CCSER1, CARMIL1, KRT19, PHAF1, ELOF1, MAPK1,
WHAMM, CHORDC1, TTC5, RNF138, DHRS9, DDX60L, ZNF214, ZDHHC11, AMN, TCN2, PCDH1, PAN3, GATA2, AMOTL1, IP6K2, RXRB, DMGDH, ZBTB7C, RCAN1, ACSS2, TFAP2A, TTC12, ZNF524, ZNF747, VASH1,
ZFTRAF1, RSRP1, PRG2, GSTA1, APOL1, YIPF3, H1-6, PSENEN, RASGRF1, PPM1A, EDA, ZNF581, FARS2, LDLRAD4, GSDMD, ACSM3, DAG1, SLC35A1, SHFL, PHGDH, ZNF14, TMED10, SPSB3, ACP6, DDX53,
ATP6AP2, PTDSS2, STIM1, ZNF622, LIMD1, COMMD2, ACSF2, STXBP3, CD52, CTSC, NEK4, USP11, MTARC2, CD2AP, ZNF772, ROM1, SGSM3, GARRE1, MSI2, KLC4, TMEM167B, LOXL4, RHOU, TSG101, CAPN12,
UBE2W, PRKCH, PEX6, PLA1A, VPS37D, AMY1C, CYP2B6, HNF4G, MBNL2, PIGM, HCN2, NFATC1, MTTP, NEDD4L, ANKRD65, DNAJB1, NKX6-1, PPP2R5E, CPLX1, RTN3, CDIPT, ZNF587, CWF19L2, POU5F1B, CD86,
LARGE1, SCAMP2, LRRC3, ATF7IP2, ZNF34, PAFAH1B2, AFMID, ANXA2R, OVGP1, CALY, DEDD2, ZNF558, PHKB, CMTM4, EFNB1, MRPS18A, SSH3, TTLL10, GDAP2, ATF6B, IDH2, ATP5PB, MPST, RBL2, EHMT2,
SLFN12, CRTAM, DCAF7, MVP, SIPA1L3, UBFD1, TMEM37, NPIPB11, DNAJC7, IGFBP5, GNL3L, OR2A7, CYSTM1, RBM4B, TBCK, ZNF251, PLSCR1, SPTBN2, IRX2, COQ7, DIS3, MTAP, ZFAT, ERGIC3, ZKSCAN3,
IFT38, NEK9, PLA2G6, PLAAT4, PDP2, SLC25A1, PRDM16, FUZ, B4GAT1, LGALS9, ZNF224, SNN, NPTN, HLA-DRB4, MRI1, ALDH9A1, CFAP157, MCCC2, BRD3, KCNS1, PEMT, GPRIN3, IVD, NUDT7, ARL17B,
RAB6A, PCTP, PNMA6A, SLC29A3, PPP1R12B, GNG7, ANGEL1, AKR7A2, GABRP, FIGNL2, C16orf89, SIN3A, SHROOM3, ZNF396, LRRC8D, ZKSCAN2, HEXD, POC1B-GALNT4, LCLAT1, PPM1L, CYB5R2, RNPC3, PNPLA4, KARS1, PROX1,
PRP4K, CCDC97, IMPACT, LRIG2, MAPK15, RNF141, ZNF766, IFT140, LSM14A, SREBF1, SLC45A4, NUDT21, PSMB10, ZC3H13, ZNF688, MIMS2, CYB561D1, RCOR1, NAE1, TGIF1, TM4SF18, THAP12, THTPA, TRIM2, ZNF599,
EIF3F, RINL, CHKA, ZNF792, USP27X, TECR, RABL2B, VAV3, GSTA5, C8orf82, ZFP3, FOXO1, TMEM80, CYP26A1, CXCL17, VGLL4, ZFP62, CFAP46, SYF2, SNX18, NDFIP1, SLURP2, IGSF3, ACBD4, OAS1,
YY1, TDP2, KDR, KRABD1, PPP1R2, SCGB2A1, PDCD6, TRNP1, N4BP2L2, PTOV1, TNNT2, SLC71A1, CNTN3, FGD3, PRRT2, RBM47, HGD, AKR1E2, CRAMP1, CFAP99, CACNA2D3, STRN4, TMEM86A, KCNG1, OSBPL5,
KLRC2, PNMA8A, EID2, KIF9, BCR, MVB12B, ECH1, HSPA6, CEACAM7, GPHN, NAPG, GTF2H1, NAPSA, ASPNAT, SLC49A4, TTR, TYW2, ZNF696, CIPC, ACADS, CUL5, ZBTB12, FBXO46, C8orf44-SGK3, PCIF1,
ALOX5, KCTD15, DAD1, TP53I11, TYK2, GPRC5B, ARHGAP23, SIPA1L1, TMC6, ZSCAN26, ZNF761, ARSD, ZNF500, PPME1, PPP6C, ZNF501, PPP2R5D, CACNG6, IFNGR2, NFATC4, ABCD3, RAB33B, NECTIN1, LZIC, ZNF649,
SIKE1, GTPBP1, TMEM215, SELENOP, MMP15, NPIPB3, FAM167A, RNASE6, WARS2, ZFP41, POTEM, SORD, RPS6KA3, ZKSCAN7, WASHC1, CCNDBP1, CHRAC1, AQP7, FBXW9, DNM2, ZNF646, HDAC11, CD19, RTBDN, AMBRA1,
GTF2B, RTN4RL1, CBR4, MRPL49, OSBPL1A, ZNF879, IER2, ZFX, VPS28, CLN3, TSHZ1, ITIH4, NISCH, YTHDF3, CITED2, WDR83OS, GLUL, HMG20A, YES1, CLBA1, ZNF146, INTS3, DPP7, CUTA, AMT,
SCGB3A2, SLC16A5, DRD1, STK39, PRDM2, AADACL4, TBC1D14, B3GNT7, HLA-C, RRAGB, DDX20, MYRF, ZNF658, TRIM45, SLC66A2, UPF1, NIPSNAP2, FCSK, MADD, DBT, KCNK1, ZNF226, VPS35L, ZDHHC7, DPEP1,
SMAD2, PUDP, GPKOW, LDAF1, PODXL, TIGD2, KLHL36, TGIF2, ABCB11, EPM2AIP1, TRAPPC9, TOP1, TMEM126A, TOB2, ZNF623, MS4A8, PARN, STAU2, NYAP2, VIPAS39, AASDHPPT, CORO2A, RNASE12, SLC25A6, SEPTIN12,
AKAP17A, MOGAT2, NR2F2, LY6E, DEFB131A, TMEM62, S100A4, TTC8, ALDH7A1, NOD1, ZNF582, CHMP4B, RNF208, ZKSCAN4, GLYATL2, SLC43A1, DHCR7, STING1, RAB26, CEBPA, TRIM31, SPNS3, IRX3, RELA, CACNA1H,
ZNF24, INSR, ZNF549, RTP1, TTC9C, STT3B, RPL19, VSTM2L, MAF1, PXYLP1, MTRR, MUSK, KLHL8, CLCN6, DENND2D, PRXL2A, INPP4B, GNPTG, WWP2, BLOC1S5, PSMA5, DHRS1, CEPT1, CCDC169-SOHLH2, NUBPL,
KLHDC2, ZNF589, MSMB, STK38, CFAP97, CDH23, FBXL6, RNF5, DEPDC7, EEF1G, CHMP4C, THUMPD1, OSER1, AMY1B, PLAAT3, LRIF1, PARM1, CCDC120, ARHGEF10L, ZC3H3, SEC14L2, ASAH1, SMIM10L2B, EIF3K, PGAP3,
MED25, MAGIX, MYLIP, ADH1B, PCSK4, CLIC5, PHKA2, ZFC3H1, ZNF627, TPD52L1, H2AC25, FOS, PARD6A, ETS2, GPR35, KNG1, MRGPRD, GNAI3, ARFGEF3, SCRT1, LAPTM4B, ZNF132, HCAR1, ZC3H7B, GAB2,
FOXC1, TSPAN3, ZNF304, COQ8B, ZNF701, CYRIB, GCNT3, MRPS10, LGALS12, DPP4, ARRDC2, RTF1, SH3BP2, TIA1, ZFP37, PPFIBP2, GBGT1, SLC12A8, C3orf62, TRIM39, CHURC1, PER3, MAPK14, UBR2, SLC27A1,
BLOC1S3, CTSH, C19orf44, SOX4, KLHDC9, CDKN2A, TOP2B, BECN1, FZD8, PHF2, ATG13, TRAPPC6A, CPSF7, BAG6, C5AR2, ADGRB1, AKAP1, PGAM2, DPYD, KDM6A, ANKS1A, RSL24D1, NRN1L, TMEM41B, UBE2Q2,
CD3E, MOAP1, PRELID3B, ZNF790, ZNF362, TENT4A, NRBP2, FAM227A, RPL28, PHF8, GPBP1L1, PDXK, GSTA4, GOSR1, CELSR2, CRY2, RENBP, L3MBTL3, DNASE1, BPIFA2, ATG14, OTUD5, RSBN1, RPRD1A, NLE1,
LRPPRC, ZBTB3, GPNMB, SNX6, SLC44A4, TMC5, DCAKD, CTR9, ELOVL5, PPIL6, ARHGAP39, TAF4, USP28, ERCC1, SLC27A2, BTN3A2, PELI2, LRIG1, GAREM2, TXNDC11, NAA60, ABHD17C, SREBF2, MED19, PELI1,
ICE1, BBS1, ZNF74, AP1G2, MMAB, A2M, SDCBP, IDH1, HDAC5, SIK2, DNPH1, ZNF345, CPNE3, DCTN5, HIPK1, EEF1A2, VPS4A, VPS11, SLC25A23, CDH5, PRKD2, PCSK9, SNX1, AHCYL1, ZNF564,
OFD1, CCDC127, TRIM10, CNKSR3, CUL4A, ZNF317, EVL, ZNF331, TRMT5, ZNF417, CHMP1B, PRR14, CST5, TSPAN2, EFR3A, TCN1, ZBED4, VPS37C, DOCK9, TRIM33, PPIL3, SPATS1, ENKD1, SHC2, ZNF233,
TRAM1, NIPSNAP1, ZNF776, CIAO3, RREB1, H2BC21, CDKN2B, CRBN, USP32, BKGD, ARV1, COL23A1, AMTN, TBC1D2B, RABL2A, TMTC4, CMTR1, PCK2, PTP4A3, H1-2, TRIM51, THOC6, CD164L2, IFNAR1, CILK1,
TRAF6, ADCY1, GDE1, ADAM10, TSPYL4, BLTP3A, ZNF302, DMD, GSDMC, HNF1B, ABHD8, TBC1D22A, KCNQ2, NRAS, GSTA2, APOM, ARHGEF17, SLC15A2, LRRC56, TUT1, ZNF577, STON2, TRAPPC8, ZNF480, SGMS2,
GLYR1, RBPMS, CSTF1, TMEM186, PRPF38B, FOXD3, WDTC1, AFG3L2, MOV10, ATXN7L3B, HADH, MAP3K13, GPX4, RNF125, SCAPER, TMC4, ZBTB1, PTGIS, KANSL1, PIBF1, WDR48, COQ9, BTN3A3, RNASET2, AKAP8L,
SERPINH1, RAB40C, PRMT5, NEU3, CPM, MYD88, CRYL1, PPP1R16A, ZNF594, CBLN3, ABHD16A, PNRC2, GRTP1, RNASE1, SUMF1, NXF1, SLC12A7, BCL11B, ZNF552, TMEM50B, LYZ, TAB1, NOB1, ZNF580, ENTREP1,
ATP1A4, ITPRIPL2, ZNF320, PPP1R9B, ZNF184, ZFP14, ZNF213, SLC60A2, TENT2, PEX39, GDPGP1, IKZF2, NDFIP2, SRSF8, C1orf115, TMEM68, FEZF2, ZNF568, SNX30, ZNF507, PTPRH, SYAP1, ARHGAP5, INTS14, CLDN8,
GORASP1, EXPH5, PELI3, PSEN1, ENDOV, PRSS27, SPPL2B, H3C13, ENTPD2, ZNF135, BPIFB1, TUFM, RHOT1, SMAD4, DDB1, STX10, HS1BP3, MUC1, H2BC12, SLPI, UBXN10, RDH10, HDHD2, SH3BGRL2, LONP2,
DTD2, CFAP92, DHX38, ST7L, APBA2, CNGA1, BDH2, ABHD17B, ZNF16, EI24, CSDE1, TKFC, PRAP1, SCOC, KDM2A, ZNF770, ABCC10, CFDP1, MED20, CCDC47, ADCK1, GALT, CD81, RAB9A, MRPL45,
TRIB1, KLRC4, ZNF404, FUT8, SPATA13, H2AC11, NMNAT1, CST2, XAB2, NAPRT, ZNF780A, SYTL5, KDM1A, URI1, USP3, TMEM161A, MYC, RGPD3, SERPINB13, ARFGAP2, DGLUCY, SERPINB9, NMNAT3, MPG, ST6GALNAC3,
PHF21B, LRRK1, TRPV6, PPIE, RBM4, RER1, SENP8, UBALD1, GALNT1, MAGI3, MAPK12, LPIN2, ZBTB44, DAPK2, RARG, PPP1R1B, TMEM150A, GPRC5C, DBH, KCND2, GJD3, SNRK, CLEC16A, KBTBD3, SELENOF,
KYAT3, NHLRC1, RIMBP3C, RDX, KLK6, TNS1, FCGR2A, ST13, HACD2, PNPLA7, PCCA, PIAS1, USP49, PPP6R3, PEX11A, ZNF436, GSTM3, WDR3, ZBTB22, MAP2K7, PARP10, SNED1, MTA1, MASP2, TIMM10B,
TRAPPC2, COMMD7, BRD1, VAPA, CEP57, TLCD5, PARP14, EXOC3, KRT83, TCF12, TKT, RARRES1, ZFP2, BDNF, TENT5C, AK8, MIDEAS, USP33, TPPP, ZNF764, DCUN1D1, SELENON, DENND6B, ANO8, TAF4B,
ZNF7, C8orf33, TTC39C, HDAC6, KNDC1, THNSL2, LHPP, PRKCSH, GOLPH3L, KLF3, C22orf39, SMARCC1, MAU2, ATF5, IQCM, FBXO2, SLC39A9, ARRB1, PLA2G2F, DRAM2, GPANK1, PAFAH2, ZNF250, IFT52, SLC38A4,
NFIA, SNTB1, BCLAF3, RNF40, CTTN, ZBTB35, TRIM68, TBC1D4, UTS2, ARL10, H3C7, SCD, SCN4A, ZNF606, SLC26A11, MAN2B1, PACS2, SULT1E1, GPLD1, ACVRL1, TMPRSS4, HSD17B4, NPHP4, ALDH5A1, SEPHS2,
EPB41, PDGFD, CNIH1, VRK3, ATP8B1, FEM1B, SMIM35, PRKCE, PPP1R14A, FBXL16, BIVM, BPIFB4, GMDS, ITGB7, ROGDI, C16orf86, PKHD1, FRAT1, GPATCH1, DPF2, MPV17L, ZNF518B, RFX2, ZNF502, DNAL4,
GPR108, RABGAP1L, ZNF136, LGALS7B, IRX5, ANKRD50, GPHRA, FNDC1, PDXDC1, TM9SF2, TCF25, VPS35, PPP2R3A, DEPTOR, BLACAT1, ACSF3, NFIX, SLC33A2, MUC20, FBLN2, PPP1R16B, COPS2, VPS52, UFM1, HRK,
TMEM260, GSTT1, SPG21, ECSIT, BICRA, ZCCHC7, AP5M1, POLR2G, CPVL, CRTAC1, HSD17B14, IST1, ADH1C, PRKCI, TM7SF2, PIK3R3, ERBB2, NAXD, MINDY1, DDX19A, ACCS, ZDBF2, PRRT1B, M1AP, PTK2,
DYM, TLR8, THAP9, RBBP6, TSEN34, SLC12A2, HOMEZ, EPS8L3, SLC41A3, PDS5B, DPH6, JADE3, NPEPL1, BTBD2, PPP1R13B, BPNT1, FOXJ1, RUNDC3B, PPP2R5A, GLDN, ANXA4, SDHAF2, TMEM42, HERC5, AFTPH,
PDE7A, RFLNB, THRA, WDR45, TERB1, GHDC, SCAMP4, CAPRIN1, NELFCD, SPIC, SIRT2, ZNF274, GATD1, IL20RA, TIAM1, ZNF181, DNAJC4, LY6D, ACOT8, TTLL11, CMBL, SUSD3, CEP95, TMEM216, STX5,
HSD11B2, RSL1D1, TOB1, HDIP1, SLCO5A1, EAPP, ZNF432, ETFB, CAPZA1, FBXO34, CEP89, ZNF75A, DGCR2, TBX3, ADAM15, PAQR9, DIP2C, NR1H3, PSME3IP1, PCDHGB6, SULT1A3, CCDC106, HSF1, PPP2R1B, TLL1,
KLHL26, TBC1D10C, CSAD, CLYBL, MEIS2, KCNK17, DNAJC21, CPLANE2, THEM6, ZNF880, CEP72, TMEM63A, RBM12B, PDS5A, SYNJ2BP, EIF2S3, STS, P4HTM, MORN1, ZIK1, OCEL1, MACROD2, RNF13, KDM1B, PCGF3,
TOX3, MAT2B, SC5D, WDR70, ZNF28, PPP3CA, TSNARE1, SF3B3, COL25A1, YIF1A, PREX1, HIPK3, SLC8B1, SAYSD1, TAF8, ZNF300, ZNF260, POU2AF3, SLC25A24, DROSHA, PHLPP1, ZNF561, TIGD7, REPS1, ANKRD10,
PPP4R1, H2BC15, ITPK1, ZNF615, DOCK6, CFAP90, LMTK1, GRINA, MTF2, RLN3, ITCH, DNAJA2, SMIM14, DHRS11, ZNF354C, LITAF, SLC46A3, TMEM135, DTX4, KAZN, RBBP4, SHARPIN, CYFIP1, FOXA1, IFT46,
KCNK9, BCL11A, GSE1, SLC19A2, ZNF584, B2M, FCGBP, BRD7, CARS2, SH3YL1, GARNL3, IFT27, ELP2, ZNF710, PTPRS, PEX11G, JRK, DOP1B, DNASE2, SIAH1, INPP5D, INTS5, ZDHHC11B, TBL1X, LRRC10B,
ASMTL, RXRA, ITM2B, BNIP5, SAP30L, DNALI1, PAAF1, DDX19B, ANKRD36C, ACY3, STAU1, TTC38, KBTBD6, BSCL2, TXLNG, DYNC2LI1, IBSP, GCSH, APCDD1, TMEM223, ZNF592, PHF20L1, SH2B1, SH3GL2, TMEM123,
FYCO1, VWA5A, SFT2D2, CNNM4, RND3, ZNF644, ZNF517, CD79A, SYMPK, ALDOB, ZFHX2, APLNR, ANKRD46, RRAS2, ELF2, PITPNM1, NCMAP, TMEM200A, SLC16A1, MCF2L, SMTNL2, ASAP1, SMARCE1, CABLES1, PTPN2,
NPPC, BHLHA15, MRPS18B, GOLPH3, PLXNB1, SPRY1, ZNF816, CEACAM1, EMX1, IL3RA, CFAP57, SPATA2L, VPS26B, ACSL3, MYO18A, LRRC14, SLFN11, RBM26, MEX3C, UNC5A, JUP, GLYAT, FCGRT, MYCL, KLF5,
C18orf63, ZNF215, DENND3, CDC5L, YPEL1, DCAF11, ANKRD27, TRIM38, UBIAD1, CNDP2, PRKAB1, PCSK6, COG7, PCDHA4, UBXN1, FBXO44, SLC35A2, SYT2, TMEM91, NUDT16L1, ZNF440, SYT7, ZFAND6

Down-regulated or lower (1226):
A1BG, ABCA3, ABCC6, ABCC9, ABHD12, ABR, ACACB, ACOT9, ACSL4, ACSL5, ACSM4, ACSM6, ACSS3, ACTA2, ACTR1A, ACTR3C, ADAMTS15, ADAMTS3, ADGRF4, ADGRG5, ADIPOR2, ADRA1B, AFAP1L2, AFG2A, AGA,
AGMO, AIDA, AIFM2, AKAP3, AKNA, AKT3, ALG13, ALKAL2, ANAPC5, ANGPTL2, ANK2, ANKIB1, ANKLE2, ANKRD18A, ANKRD33B, ANKRD52, ANXA7, ANXA8L1, AOC2, AOX1, AP1S1, AP1S2, AP5S1, APLN, APOBEC3G,
APOOL, ARF3, ARFGAP1, ARFRP1, ARHGAP19, ARHGAP22, ARHGAP25, ARHGEF10, ARHGEF40, ARL13B, ARL3, ARL4C, ARL4D, ARL5A, ARMCX1, ARMCX2, ARMCX4, ARMCX5, ARMCX6, ARPC1A, ARPC1B, ARPC2, ARSI, ARSJ, AS3MT,
ASAP2, ASB2, ASB6, ASB8, ASCC3, ASL, ASPHD1, ASPN, ATAD1, ATG4A, ATN1, ATOH1, ATOX1, ATP6V1B2, ATP6V1F, ATRNL1, AVL9, AVPR2, AXL, B3GALNT1, BAIAP2L1, BASP1, BATF3, BAX, BAZ1B,
BBIP1, BCAP29, BCAP31, BCCIP, BCHE, BCORL1, BEST2, BEST3, BEX3, BEX4, BICD1, BLOC1S2, BMAL2, BMP2K, BMS1, BORCS5, BORCS6, BRDT, BRF2, BTBD10, BTG3, BUB3, C12orf57, C17orf78, C1GALT1,
C1GALT1C1, C1orf122, C1QTNF2, C2CD4C, C6orf141, C6orf58, C7orf25, CAAP1, CABYR, CACNA2D1, CACUL1, CADM3, CADPS2, CALD1, CAPN6, CAPRIN2, CASP8, CAVIN1, CBX4, CC2D1B, CC2D2A, CCBE1, CCDC107, CCDC181, CCDC185,
CCDC25, CCDC77, CCDC88A, CCDC91, CCND2, CCSAP, CCSER2, CD163L1, CD274, CD302, CD44, CD63, CD70, CDA, CDC25B, CDC37L1, CDC42SE1, CDK5, CDK6, CDPF1, CENPB, CEP43, CEP57L1, CEP97, CETN2,
CFAP20DC, CHAC1, CHD1L, CHFR, CHIC1, CHL1, CHN1, CHRDL1, CHRFAM7A, CHST2, CHSY3, CHUK, CIART, CLDN10, CLIC2, CLIC4, CLIP2, CLN8, CMAS, CMC4, CMKLR2, CNPY2, CNPY4, CNTLN, COA1,
COL15A1, COL17A1, COL1A1, COL5A2, COL6A2, COL6A3, COPS6, COPS7A, COPZ2, CORO1C, CORO2B, COX10, COX15, COX20, COX7B, CPNE4, CPOX, CPT1C, CRACDL, CRCP, CREG2, CREM, CRISPLD2, CRLF1, CRMP1,
CS, CSF1R, CSF2, CSGALNACT1, CSPG5, CSRNP2, CSRNP3, CSTF2, CTDNEP1, CTHRC1, CTNNAL1, CTNS, CTRB1, CUL1, CUTC, CWF19L1, CXCR2, DACH1, DAGLB, DAPK3, DARS2, DAW1, DCAF17, DCBLD1, DCBLD2,
DCLRE1A, DCTN2, DCTN6, DDRGK1, DDX23, DDX3Y, DDX50, DDX59, DENND10, DENND5B, DERL2, DESI2, DGKE, DGKI, DHDH, DHX32, DHX57, DIRAS3, DKK1, DKK3, DLC1, DLG5, DLGAP3, DMRT1, DMRT2,
DNAJB11, DNAJB12, DNAJC2, DNAJC22, DNAJC9, DNM1L, DOCK2, DOK6, DPCD, DPY19L1, DPYSL2, DRAP1, DSE, DSEL, DTD1, DTNA, DTX2, DTX3, DUS4L, DUS4L-BCAP29, DUSP7, DZIP1, E2F7, ECHS1, EDA2R,
EDRF1, EFNB3, EIF2B1, EIF2S2, EIF3A, EIF4A1, ELAC2, ELF4, ELFN1, ELOVL1, ELOVL4, EMC6, EMD, EMG1, EMP3, ENC1, ENO2, ENOX2, ENPP3, EOLA1, EOLA2, EPB41L2, EPB41L3, EPHB4, EPN2,
ERAP2, ERFE, ERGIC1, ERGIC2, ERICH1, ERLIN1, ESYT1, ETS1, EVA1A, EVC, EVC2, F3, F8A2, F8A3, FABP6, FAM13B, FAM13C, FAM162A, FAM169A, FAM171A1, FAM199X, FAM219A, FAM241B, FAM25G, FAM3A,
FAM50A, FAR2, FASN, FASTK, FASTKD1, FBLN7, FBN2, FBXL13, FBXL15, FBXL18, FBXL7, FBXO17, FBXO22, FBXO27, FBXO48, FERMT2, FERRY3, FGD1, FGF13, FGFR1, FGFR1OP2, FHIP2B, FIGN, FLCN, FLII,
FLNA, FLNC, FMNL3, FNDC4, FOCAD, FOSL1, FOSL2, FRA10AC1, FST, FSTL3, FSTL5, FUCA2, FUNDC2, FXR2, FYN, FZD7, G0S2, GAB3, GABRB3, GAD1, GADD45G, GALNT5, GARS1, GAS6, GATA3,
GCC1, GCLC, GCLM, GHITM, GJA1, GJA3, GJB5, GLDC, GLI3, GLIPR1, GLIPR2, GLRX2, GLRX3, GLT8D2, GLYCTK, GMNN, GNA12, GNAI1, GNB4, GNG11, GNG4, GNPDA2, GOLGA7, GOLGA7B, GOLGA8F,
GOLGA8G, GOLT1B, GPAM, GPAT4, GPR137C, GPR150, GPR162, GPR183, GPR37, GPR63, GPR75, GPR85, GPR87, GPRASP2, GPX7, GPX8, GRB10, GRIN3A, GRK5, GSDME, GSN, GSPT2, GSTO1, GSTO2, GSTT2,
GSTT2B, GTF2H2C, GXYLT1, H2AC4, H2AC7, H2AJ, H2BC4, H3C7, HACD1, HACD4, HARS1, HAUS6, HCN3, HDAC7, HDAC8, HDDC2, HDGFL3, HDX, HECTD2, HELB, HEMK2, HERC4, HERPUD2, HES7, HHIPL2,
HIF1AN, HILPDA, HIP1, HIPK2, HLA-B, HLA-DRB1, HLTF, HMGA2, HMGCLL1, HMGN5, HOMER2, HOXA10, HOXA13, HOXA2, HOXA3, HOXB5, HOXC6, HOXC8, HS6ST3, HSPA4L, HSPB8, HUS1, HVCN1, HYCC1, HYI,
IAPP, IDS, IER5, IFI44L, IFITM10, IFNW1, IFRD1, IFT56, IGFBP7, IGFBPL1, IKBIP, IKBKG, IL11, IL13RA2, IL15, IL7, ILDR2, INPP5F, INSYN2A, INTS13, INTS15, INTS7, IPO8, ISCU, ISM2,
ITGBL1, JAZF1, JMJD6, JUN, KAT2B, KATNA1, KATNAL1, KCNAB3, KCNH1, KCNJ8, KCNT2, KCTD10, KCTD9, KHDRBS3, KIAA1549, KIAA1755, KIF20B, KIF26B, KIF3A, KIF5A, KIFBP, KLC1, KLF12, KLHDC8A, KLHL42,
KRIT1, KRTAP2-3, L1CAM, LAG3, LAGE3, LAMA2, LAMB3, LAMB4, LAMC2, LAMP2, LARP4, LARP6, LAS1L, LAYN, LDHB, LDOC1, LEF1, LETM2, LHFPL6, LIMK1, LINGO2, LLGL1, LNPK, LPAR6, LPL,
LPO, LRCH2, LRRC37A3, LRRC49, LRRC71, LRRC8C, LRRFIP1, LRRN1, LSM11, LY75-CD302, LYRM2, M6PR, MACIR, MAGEB17, MAGEC2, MAGED4, MALSU1, MAP3K7, MAP7D1, MAP7D3, MAPK8, MAPRE3, MARCHF4, MARS1, MAST2,
MB21D2, MBLAC1, MBNL1, MCAM, MCPH1, MCTS1, MDM2, MED21, METTL8, MGME1, MGST3, MICA, MICALL2, MICB, MICU3, MID1IP1, MINDY4, MINK1, MLF2, MMGT1, MMP1, MMP16, MOCS2, MORC4, MORF4L2,
MORN4, MOSPD1, MOXD1, MPDU1, MPHOSPH9, MPP2, MPP3, MPV17, MRC1, MRGBP, MRPL43, MRPS16, MRPS24, MRPS7, MSANTD3, MSL3B, MSN, MSTO1, MSX1, MT1A, MT1E, MT1F, MT1M, MT1X, MTG1,
MTHFD2, MTMR11, MTMR9, MTNR1A, MTPN, MTRFR, MTX1, MUC19, MUC3B, MUSTN1, MYH10, MYH9, MYL2, MYLK, MYO7B, MYOM2, NAA20, NACAD, NANOS1, NAP1L1, NAP1L2, NAP1L3, NAT8, NBPF10, NCBP3,
NCEH1, NCF2, NDST3, NDUFA9, NDUFAF8, NECAP1, NEDD4, NEUROG2, NEXMIF, NFKB2, NHLRC2, NIBAN1, NIT2, NKAP, NKD2, NKRF, NKX2-5, NLRP1, NMT2, NOG, NOLC1, NOMO3, NPLOC4, NPRL3, NPTX1,
NPY1R, NRAS, NREP, NRG1, NRGN, NRK, NRSN2, NSFL1C, NT5C, NT5E, NTAN1, NUDT18, NXPE3, NXT2, OCRL, OGDH, OGG1, OLFML2B, OR4K17, OR52K1, ORMDL1, OSBPL10, OSBPL6, OVCA2, P2RX5,
P4HA2, PABIR2, PABPC4L, PACRG, PALLD, PANK2, PAPSS2, PATE2, PAX8, PBDC1, PBX3, PCDHAC1, PCDHAC2, PCDHB2, PCDHGB5, PCK1, PCOLCE, PDCD11, PDE4B, PDGFA, PDGFC, PDLIM3, PDLIM4, PDZD11, PEAR1,
PELO, PEX5, PFKM, PFKP, PFN1, PFN2, PFN4, PGAM4, PGAP4, PGBD1, PGBD5, PGK1, PGM1, PGRMC1, PHKA1, PHLDA1, PHLDA3, PHPT1, PHTF2, PIK3AP1, PIP4K2A, PIP4K2C, PLAA, PLAAT1, PLAU,
PLBD1, PLCB2, PLCB4, PLCL2, PLD5, PLEK2, PLEKHA2, PLEKHA5, PLEKHG3, PLEKHG4B, PLEKHH2, PLK2, PLOD3, PLP1, PLPP4, PMEL, PNMA2, POF1B, POGLUT3, POLH, POLR1F, POLR3B, POLR3G, POM121, POM121C,
POMZP3, POP5, POPDC3, PPHLN1, PPIF, PPM1M, PPP1R12A, PPP1R14C, PPP2CB, PPP3CA, PPP4R4, PPRC1, PPWD1, PRADC1, PRDM5, PRDM9, PRDX1, PRKAG2, PRKD1, PRKD3, PRLR, PROB1, PROC, PRPS1L1, PRR20G,
PRSS51, PRTFDC1, PSG4, PSMB7, PSMC2, PSMD10, PSMD12, PTK2B, PTN, PTPDC1, PTPN3, PTPN6, PTPRD, PUM3, PURB, PUS7L, PXDC1, PYROXD1, QPCT, RAB11FIP5, RAB21, RAB23, RAB32, RAB35, RAB39B,
RAB3B, RAB5IF, RABGEF1, RABIF, RAD52, RADX, RAET1E, RALB, RAMP2, RANBP6, RAP1B, RAP1GAP2, RAP2A, RAP2C, RARS1, RARS2, RASD2, RASSF8, RASSF9, RBM11, RBM28, RBM48, RBMX2, RBP4, RECQL,
RELL2, RFPL4A, RFTN2, RFX8, RGPD2, RGS10, RGS20, RHNO1, RIMKLB, RIMS2, RINT1, RLIG1, RNASEK, RNF113A, RNF167, RNF180, RNF212, RNF216, RNF227, RNF32, RNGTT, RNLS, ROBO1, ROCK2, RORA,
RP1L1, RP9, RPAP3, RPH3AL, RPL22L1, RPRML, RPS27L, RPS6KA6, RRAGA, RRAGD, RRP12, RSKR, RTL5, RTL8A, RTL8B, RUNDC3A, RUSC1, RXYLT1, S100A10, S100PBP, S1PR5, SACK1G, SAXO6, SBDS, SCUBE3,
SDSL, SEC14L4, SEC61G, SEMA3E, SEMA7A, SENP1, SEPTIN5, SEPTIN6, SEPTIN7, SERP2, SERTM2, SETBP1, SFMBT2, SFR1, SFSWAP, SFXN1, SGCB, SGCE, SGK1, SH3BGRL, SH3GL3, SHH, SHISAL1, SLC10A3, SLC15A3,
SLC16A2, SLC16A6, SLC19A3, SLC25A13, SLC25A14, SLC25A28, SLC25A43, SLC2A4RG, SLC35B1, SLC35F3, SLC35G1, SLC35G2, SLC38A1, SLC39A12, SLC39A14, SLC68A1, SLC71A2, SLC9A7, SLCO1B1, SLCO1B3, SLF2, SMAP2, SMARCA1, SMC3, SMIM30,
SMLR1, SMN2, SMURF1, SMURF2, SMYD2, SNAI2, SNAPC3, SNF8, SNRPB2, SNRPN, SNURF, SNX12, SNX24, SNX3, SOD3, SORBS2, SP5, SP8, SPAAR, SPAG1, SPARC, SPATA18, SPATS2, SPECC1, SPHK1,
SPMAP2L, SPOCK3, SPRR2D, SPRR2E, SPRR2G, SRFBP1, SRGAP2C, SSC4D, SSPN, SSR4, STAC, STAMBPL1, STARD3NL, STARD8, STEAP1, STK17A, STMP1, STN1, STOML1, STOX2, STXBP5, STYK1, SUMF2, SUPV3L1, SUSD1,
SV2A, SYNGAP1, SYT1, TACC1, TAF5L, TAF6, TAF7, TAF9, TAF9B, TAFAZZIN, TAGLN2, TAGLN3, TAPBPL, TASOR, TAX1BP3, TBK1, TBXAS1, TCAF1, TCEAL1, TCEAL4, TCEAL6, TCEAL8, TCEAL9, TCERG1L, TCIM,
TEAD4, TEX15, TFEB, TGFA, TGFB1I1, TGFBI, TGM4, THAP5, THBS1, THOC2, TIAL1, TIGAR, TIMM22, TIMM23, TIMM23B, TIPARP, TLK1, TLR2, TLR6, TM2D2, TMBIM4, TMBIM6, TMCC2, TMEM120B, TMEM171,
TMEM185A, TMEM209, TMEM220, TMEM237, TMEM242, TMEM248, TMEM250, TMEM255A, TMEM39B, TMEM74, TMOD2, TMPRSS4, TMSB15C, TMTC3, TNFAIP1, TNFAIP3, TNFRSF10A, TNFRSF12A, TNFRSF6B, TNPO3, TOP3A, TP53, TP53I3, TPI1, TPM1,
TPM3, TPST1, TRABD2A, TRAPPC1, TRAPPC12, TRAPPC14, TRERF1, TRIAP1, TRIM35, TRMT2B, TRMT6, TRPC1, TRPC5, TRPC5OS, TRUB1, TSFM, TSLP, TSR1, TTC39B, TTC4, TTC7A, TUBA4A, TUBA4B, TUBB6, TUBE1,
TUBGCP2, TUSC1, TUSC3, TVP23B, TWF1, TWIST2, TXLNA, TXN2, TYSND1, TYW1, UACA, UAP1, UBA6, UBE2A, UBE2D4, UBE2E3, UBE2F, UBE2Q1, UBE3C, UBL4A, UBQLN1, UCK2, UGT8, UHRF2, UPP1,
URGCP, UROS, USP5, UTP14A, VAMP7, VAV1, VBP1, VCF1, VCP, VDAC1, VDAC2, VDR, VEGFA, VEGFC, VGLL3, VOPP1, VPS16, VPS33A, VPS37A, VSIG10, VTI1A, WAPL, WBP11, WBP1L, WDR44,
WDR55, WIPF1, WNT7A, WRN, WSB2, XIAP, XKR9, XPO7, YAF2, YARS1, YARS2, YKT6, YWHAG, ZC3HAV1L, ZC3HC1, ZC4H2, ZDHHC14, ZDHHC16, ZDHHC17, ZDHHC2, ZDHHC21, ZFAND2A, ZFHX4, ZFP28, ZFYVE27,
ZMAT1, ZMYM1, ZNF107, ZNF185, ZNF257, ZNF26, ZNF268, ZNF280C, ZNF311, ZNF334, ZNF395, ZNF429, ZNF43, ZNF595, ZNF626, ZNF655, ZNF682, ZNF711, ZNF717, ZNF727, ZNF746, ZNF793, ZNF90, ZSCAN23, ZUP1,
ZYG11A
